Organism: Homo sapiens
Source: Harmonizome dataset NIBR DRUG-seq U2OS MoA Box Gene Expression Profiles
Set type: drug perturbation
Association: gene-drug perturbation associations by differential expression of gene following drug perturbation
Measurement: gene expression by RNA-seq

Increased expression (10):
- C19orf33 (chromosome 19 open reading frame 33)
- UBA52 (ubiquitin A-52 residue ribosomal protein fusion product 1)
- RPL8 (ribosomal protein L8)
- RPS11 (ribosomal protein S11)
- RPS15 (ribosomal protein S15)
- LGALS1 (galectin 1)
- RPL28 (ribosomal protein L28)
- RPL36 (ribosomal protein L36)
- FTL (ferritin light chain)
- APRT (adenine phosphoribosyltransferase)

Decreased expression (3):
- ZNF768 (zinc finger protein 768)
- ACTG1 (actin gamma 1)
- TMEM185B (transmembrane protein 185B)

Set: DE-15-GD59_10uM
Dose=10uM (Novartis)
